# NN-Dimethylformamide-1400 mg/kg in Saline-Rat-Liver-3d

Organism: Rattus norvegicus
Source: Enrichr library DrugMatrix
Set type: genes differentially expressed in rat or human cells and tissues after a compound
Resource: https://ntp.niehs.nih.gov/drugmatrix/

Up-regulated or higher (314):
Ephx1, Mgst1, Lilrb4, Tmem223, Usp5, Ninj1, Dek, Erp29, Rpl10a, Cyb5b, Sod2, Hrg, Wfdc2, Urah, Tpt1, Dnajc9, Serpina3n, Clec4a3, Lamtor1, Khk, Tmem134, Rnaset2, Prelid1, Txn1, Nme2,
Rps11, Mrpl17, Rps17, Psmb3, Baat, Myh9, Baz1b, Psma4, Mrpl18, Rps20, Babam2, Cyb5a, Timm13, Hmox1, Cyp2c22, Odc1, Tubb5, RGD1561181, Gpnmb, Sec11a, Rpl21, Tagln2, Trir, Cops9, Nit1,
Rack1, Gstp1, Taldo1, Spp1, Lgals3, Tmem50a, Psmb10, Lcp1, Lig1, Rrm1, Prc1, Sae1, Btf3, Psmb9, Eif2s1, Sub1, Pfdn5, Sert1, Cstb, C9, S100a4, Hck, Cd74, Iah1, C4bpa,
Msmo1, Rpl29, Ccl6, Selenop, Pdia3, Ppp1cc, Cdk1, Cd63, Ostf1, Sec22b, Atp5pb, Ppp1r18, Rps19, Mgmt, Hmgn1, Vim, A2m, Nap1l4, Anapc15, Lsm8, Rab11a, Cd302, Cox7b, Samm50, Atad2,
Slpi, Ctsz, Capg, Fxyd2, Clu, Adh1c, RT1-DMa, Emc6, Fkbp1a, Azgp1, Psme1, Lcn2, Tln1, Rhoc, Tubb4b, Tmed2, Alb, Swi5, Bloc1s2, Tmem97, Dynll1, Tmem205, Acox2, Pdia4, Tfrc,
Ccl2, Nxt1, Tmem14c, Polr2i, Ctsd, Pycard, G6pd, Sdf2l1, Rps6, Lgals3bp, Smad5, Snrpel1, Eif4a1, Grn, Atp6v1c1, Id3, Flna, Pfdn1, Akr1a1, Apoa1, Spc24, Hpn, Fcgr3a, Serpina10, Psme2,
Rpl32, Tmed7, Rpl39, Kifc1, Naxe, Micos10, Vps29, Gsta2, Gabarap, C1qb, Nedd8, Amigo3, Fgb, P4hb, Cfl1, Tceal9, Ndufb8, Ddx1, Srm, Pnp, Ctss, Cd53, Pcna, Pnrc2, Septin2,
Gdi2, Calm2, Tat, Tfdp1, Acta2, Mbl1, Rps15, Lrp1, Spcs3, Immt, Psma1, Mcm4, Anpep, Lsp1, Cox5a, Hspb8, Bola3, Rpl18, Tpm4, RT1-Da, Psmb7, LOC498277, Atp6v0b, Alox5ap, RGD1563521,
Unc5a, Atp5f1d, Hopx, Guk1, Cyp2a2, Dohh, Csrp1, Tmed10, Mrpl32, Prdx2, Psmd13, Arpc1b, Creld2, Cotl1, Ran, Cbx5, Hspe1, Lyz2, Mbd3, Adprs, Anxa5, Psma6, Tm4sf4, Eef1b2, Copb2,
Rps3a, Spc25, Polr2c, Rfc3, Tst, Ubl4a, Canx, Mrps24, Hspa8, Manf, Dnajc3, Prdx1, Isyna1, Tuba1b, LOC685548, Fermt3, Arhgdib, Ywhah, Hspa5, Pts, Myd88, LOC100910973, Tmpo, Arf5, Slc25a3,
Ly86, Cnpy3, Akr1d1, Nedd4, Tmed9, Anapc5, Tmem176a, Pgam1, Vps25, Tmem256, Stmn1, Ccna2, Gngt2, Mrps12, Aif1, Mdh2, Trim28, Dpp7, Serp1, Plau, Dctpp1, Tagln, Tyrobp, Cpn1, Cycs,
Npc2, RT1-DMb, Hcfc1r1, Anxa1, Rpsa, Nlgn2, C18h18orf32, Phlda3, Rps10, Eef1g, Ppp1ca, Fuca1, Col4a1, Plac8, Dram2, Rexo2, Ssr2, Hp, Hmgb2, Skap2, Npm1, Rbbp7, Rpl6, Nubp1, Orm1,
Bsg, Psmc4, Kntc1, Atp1b3, Adi1, Hprt1, Fkbp11, Selenow, Bach1, Atp5mc2, Fabp4, Slc27a2, Apobec1, Shisa5

Down-regulated or lower (286):
Pccb, Prlr, Slc22a7, Ebp, Use1, Fetub, Dhtkd1, Mgat4b, Ehhadh, Klkb1, Rnls, Bckdhb, Tnf, Mtarc1, Xylb, Pah, Ctsh, Atp5f1a, Cdo1, Ces1e, Acadm, Perp, Ahcy, Abat, C3,
Ddc, Sod1, Gucy1b2, Carhsp1, Alad, Lhpp, Slc39a8, Mtarc2, Ppp1r3c, Pmvk, Vps51, Hadh, Rbp1, Rrp7a, Cyp2c11, Csad, Dgat2, F10, Rnf130, Aox1, Ldhal1, Adora3, Inhbe, Nrep, Agt,
Cul3, Ltap1, Plpp3, As3mt, Rpl12, Enpep, RGD1565889, Itih3, Rmnd5a, Stt3b, Ankrd13c, Cpt1a, Cdip1, Kcna2, Icam1, Wbp1l, Nupr1, Timm10, Cyp3a23-3a1, Gjb1, Ivd, Acsl4, Pigr, Fabp7, Rnase4,
Macrod1, Cxxc5, Selenbp1, Glyatl2, Pmpca, Vkorc1, Furin, Psmg1, Cd14, Apoe, Gstm1, Gsta3, Popdc2, Oaf, Slc10a1, Ca5a, Pon2, Dcxr, Slc6a13, Cavin3, Rdh7, SULT1C1, Fbxo9, Aldh3a2, Akr1c14, Zfp36l1,
Cyp2c6, Zfand6, Apoa2, Slc22a1, Fcna, Marchf6, G6pc1, Rarres2, Hacl1, Isca2, Hao2, Cdc50a, Bkgd, Cyp2f4, Aadat, HSD3B, Cpb2, Fbp1, Vegfa, Cyp7a1, Ces1c, Gstt3, Serping1, Eif5, Lamp2,
Cth, Fads2, Dmgdh, Chmp5, Hectd1, Sc5d, Amacr, Acat1, Acly, Ibsp, Stac3, Amfr, Mrps35, Sdhb, C4bpb, Ndufa3, Phb2, Sult1a1, Luc7l2, Shmt2, Otc, Hibadh, Apoa5, Aspg, Herpud1,
Alcam, Osgin1, Atp5mc3, Pon1, Cept1, Ndufv2, Ammecr1l, Hsd17b2, Nos2, Cyp4f6, Sdc2, Ddx6, Fmo1, Prodh2, Nudt4, Hspb3, Slc37a4, Depp1, Asgr2, Mst1, Urod, Tacr1, Fmo5, LOC679725, Cyp1a2,
Pbld1, Hsd17b6, Sult2a1, Lypla2, Serpina3m, Pxmp2, Mat1a, Ugp2, Reep6, C13h1orf115, Fmo3, Itih4, St3gal6, Gamt, Spp2, Pgap6, Slco2b1, Dpp4, Hnrnpm, Dpys, Comt, Apoc1, Gckr, Pnrc1, Upb1,
Tmem150a, Cxcl12, Map2k5, Sds, Kank1, Vtn, Fahd2a, Nit2, Slc19a2, Glul, Cyp51, Stat3, Cp, Rcl1, Clpx, Pck1, Dpyd, Pklr, Znrf1, Ei24, Agxt2, Nt5e, Retsat, Aadac, Scp2,
Srd5a1, Acss2, Serpina11, Asgr1, Ca3, Tars1, Slco1a1, Cela1, Sult1e1, Tgoln2, Gnmt, Ak3, Echdc2, Fth1, Pecr, Kmo, Acsl1, Lipc, Hmga2, Egfr, Adhfe1, Pacc1, Kynu, Rida, Ugdh,
Ccs, Ethe1, Insig2, Rcbtb2, Papss2, Lman1, Proc, Plg, Polg2, Cpq, Smim14, Cfi, Cideb, Cyp2e1, Gbe1, RGD1564906, Rab29, Serpina3c, Adtrp, Ang, Ftcd, Glod5, Crem, Apcs, Lcat,
Avpr1a, Cisd1, Pemt, Aldh6a1, Abcb11, Naxd, Acox1, Gc, Fads1, Atp5f1c
